BRD-A60245366_AS-601245_HS578T_3_h_3.33_um
Homo sapiens, Harmonizome dataset LINCS L1000 CMAP Signatures of Differentially Expressed Genes for Small Molecules

Set type: small molecule perturbation
Association: gene-small molecule associations by differential expression of gene following small molecule perturbation
Measurement: gene expression by L1000 assay

Increased expression (25):
1060P11.3, ALCAM, APLP2, ARF1, ASPN, CCND2, CERS6, DCN, E2F2, EIF2S3, EIF5A, GPC4, H2AC6, HPSE, IFI6, ITPR3, MAPK13, MMP9, NMU, PAPSS1, PSPH, RUBCNL, SULT1C2, TPD52, XIST

Decreased expression (76):
ADAMTS1, ADM, AQP3, ARL4C, BAMBI, BASP1, BCOR, BHLHE40, CBR3, CCNF, CD44, CDC25A, CDKN1B, CITED2, DDIT4, DDX3Y, DEFB1, DHRS2, DKK1, DNAJB1, ECM1, EDN1, EIF1AY, GADD45B, GNAS,
GPM6B, H3-3B, HES1, HMGCS1, HMOX1, ID1, ID2, IER5, IGKV1-5, IGL, IGLJ3, JMJD6, JUNB, JUND, KDM3A, KDM5D, KLF2, KLF4, KLHL21, KRT13, LRIG1, MAFB, MAFF, MARCKS, MUC5B,
MYC, NFKBIA, NKX3-1, PFKP, PHLDA1, PPP1R3C, PTGER4, RAP2B, RBMS1, RPP38, RPS4Y1, S100A10, SLC2A3, SOX4, SPRR3, STC1, SUV39H1, TACSTD2, TGIF1, TIPARP, TLR4, TSC22D2, WEE1, XBP1, ZFP36L1,
ZFP36L2
